# EMX2OS-ASO_G0229847_03-DEGs

Organism: Homo sapiens
Source: Enrichr library FANTOM6 lncRNA KD DEGs
Set type: genes differentially expressed after knockdown, knockout, mutation or overexpression of the named gene
Resource: https://fantom.gsc.riken.jp/6/

Up-regulated or higher (22):
MAP3K7CL, ACP3, IP6K3, INA, CYP2S1, CHCHD10, KYNU, SERPINB10, RNU5F-1, PROCR, RIPK3, S100A3, SLC16A4, HMGA1, ADGRG1, LOC101927727, PLEK2, PRSS3, IFIT2, CEND1, LINC01291, PKIA

Down-regulated or lower (27):
- FCHSD2 (FCH and double SH3 domains 2)
- TMEM200B (transmembrane protein 200B)
- GPR75-ASB3 (GPR75-ASB3 readthrough)
- COQ7 (coenzyme Q7, hydroxylase)
- FZD4 (frizzled class receptor 4)
- JAM3 (junctional adhesion molecule 3)
- IGFBP3 (insulin like growth factor binding protein 3)
- HTT (huntingtin)
- SPOCK1 (SPARC (osteonectin), cwcv and kazal like domains proteoglycan 1)
- RMRP (RNA component of mitochondrial RNA processing endoribonuclease)
- EGFR (epidermal growth factor receptor)
- RALY (RALY heterogeneous nuclear ribonucleoprotein)
- OSBPL10 (oxysterol binding protein like 10)
- ITPRIPL2 (ITPRIP like 2)
- GPNMB (glycoprotein nmb)
- NR1D2 (nuclear receptor subfamily 1 group D member 2)
- MITF (melanocyte inducing transcription factor)
- COL15A1 (collagen type XV alpha 1 chain)
- RNASEH2B (ribonuclease H2 subunit B)
- SCARF2 (scavenger receptor class F member 2)
- CPXM2 (carboxypeptidase X, M14 family member 2)
- MACROD1 (mono-ADP ribosylhydrolase 1)
- COL16A1 (collagen type XVI alpha 1 chain)
- HSD17B12 (hydroxysteroid 17-beta dehydrogenase 12)
- RIOK3 (RIO kinase 3)
- NDRG1 (N-myc downstream regulated 1)
- DYNLT2B (dynein light chain Tctex-type 2B)
